BRD-K04887706_AKT-inhibitor-1-2_PC3_24_h_1.11_um
Homo sapiens, Harmonizome dataset LINCS L1000 CMAP Signatures of Differentially Expressed Genes for Small Molecules

Set type: small molecule perturbation
Association: gene-small molecule associations by differential expression of gene following small molecule perturbation
Measurement: gene expression by L1000 assay

Increased expression (33):
IGFBP2, ELN, COMP, DDC, MXRA7, CST7, 1060P11.3, OAT, CEMIP, ASS1, RGS1, CPE, CSTA, CAV1, PRUNE2, NINJ2, KIF5C, CD200, TFAP2B, LCN2, DCN, STK39, LUM, SORL1, PRAF2,
ZNF423, VTCN1, ALDH1A1, CHN1, NPTX2, IL1R2, TES, SERPINF1

Decreased expression (28):
ADH5 AHNAK AQP3 CA12 CAST CDC25B CDH2 CTNND1 DDX3Y EIF1AY FMO2 GRB14 IGHM KDM5D NES NPY1R NRP1 PARD3 PBX1 PDZK1 PHLDA1 SALL1 SLC16A3 SOX9 SRRM2
TPBG TTC3 ZFP36L1
